Gene set: AC-36-TL21_10uM
Species: Homo sapiens
Database: Harmonizome dataset NIBR DRUG-seq U2OS MoA Box Gene Expression Profiles
Description: Dose=10uM, 7-Ethyl-10-hydroxycamptothecin, DNA Topoisomerase I Inhibitors;Apoptosis Inducers targeting TOP1 (Novartis, 104842)
Link: https://pubchem.ncbi.nlm.nih.gov/compound/104842
Set type: drug perturbation
Association: gene-drug perturbation associations by differential expression of gene following drug perturbation
Measurement: gene expression by RNA-seq

Increased expression (800):
GPX1, CDPF1, LCE1C, KRTAP3-1, TIMP1, PHLDA2, TREM2, GDF15, S100A6, FDXR, CIB1, PRR9, HRNR, SERF2, LCE1B, ADRM1, PLK3, ESM1, GPNMB, TMEM134, ISG15, SCAND1, GSTP1, PDLIM4, IER3,
LY6E, SERTAD1, ATP6V0B, METRNL, KRT34, SHC1, SH3BGRL3, TP53I3, SMIM29, NECTIN4, TUSC2, PGF, LINC02762, SAC3D1, MAFF, ETNK2, TM4SF1, MCRIP1, YIF1A, PHLDA3, ZNF593, SUGCT, ETV4, SELENOM, SEC14L2,
LGALS7B, YPEL3, STARD10, MIMS2, GALE, REXO2, KRTAP2-3, C11orf24, RPP21, LCE1E, RPS27L, SPHK1, LMNA, INSL4, SLC52A2, MLF2, KISS1, NUDT8, IL33R, C1orf122, IGFBP1, UPP1, PPY, COPRS, ERCC1,
HLA-E, TMEM52B, CST3, SPNS1, HMOX2, NDUFA13, LY6K, IDH2, C11orf96, RPS19BP1, DPYSL4, SLC52A1, NINJ1, APOBEC3C, IL11, TSTD1, EFHD2, NKX2-5, GABARAPL1, PADI4, ATG101, SMOX, SACK1H, ISG20, RPS2,
CSRP1, OGFR, MUC12, SLC25A39, GAST, COQ8A, HLA-B, CARD19, BAX, LRP10, TMSB10, CLTB, GJB3, RHOC, NENF, EI24, FSCN1, ATP6V1F, AUP1, MAP2K3, COX6B1, PHPT1, SLC25A19, COX14, DUSP7,
ATP6V0C, PTRH1, SLAMF9, OPCML, RHBDD2, YKT6, CTSB, AREG, PPP1R15A, BEX2, FOSL1, POP7, RELB, RPL29, TMEM171, POMGNT1, MAFK, TAX1BP3, AGTRAP, PRAF2, SHISA5, IL1B, ARL14, DYNLL2, OLFM1,
SERINC2, ITM2C, CSNK1E, EEF1AKMT4, CYGB, NLRP3, MRPL41, CYP4F3, CHAMP1, RNASEK, RABGGTA, AVPI1, LHX5, KCNC4, FDX2, MARCKSL1, TNFAIP3, KRT18, IFITM2, BBC3, NSG1, TRNP1, KRT15, CNFN, NOP10,
SLC48A1, ALPL, RBM38, LGALS3, DGCR6L, WFDC2, KLHL21, GALR2, BAK1, LRATD1, IMP4, RNASEH2C, RRP9, HLA-A, RNASEH2A, TMED3, MAPKAPK3, TMEM147, SAT2, CD3D, HS3ST6, YDJC, PQBP1, GPX4, S100A11,
RPLP1, MEA1, NR4A1, AURKAIP1, OAF, TAF10, LTBR, FLYWCH1, SCO2, IFITM3, TSLIG3C, TRAPPC6A, SDC1, FBXW5, CSRNP1, EMILIN2, MUC5AC, MYBPHL, CCNO, TMEM158, ATF3, IFIT3, CEBPD, MT1E, SLC30A3,
TRAF1, DUSP2, TRAF4, CCL3, GM2A, CCL3L1, AGPAT2, SCAF1, PLLP, PCSK1N, PHACTR3, PLXNB2, SYTL1, SLC12A4, ITPKA, PSMD4, EIF4A3, UBA52, PSMB8, DUS1L, ZNF853, CD82, NSMF, RNF114, APEX2,
PSMD3, TRPV2, SMPD1, CCN2, CCND3, RAPGEF3, KCNG1, ADM, TSPAN1, KANK3, ABTB1, TEX264, DRAXIN, APRT, LSR, TP53I11, CDIP1, GIT1, TNS4, P4HTM, ARFGAP1, TACR1, SMAGP, ABCA3, GNG11,
SCG5, JSRP1, TMOD1, DHRS9, HSPA6, UBALD2, IER2, CASP4, EHD1, MARVELD1, IFI30, TNFAIP1, GRHL3, PROCR, EFNB1, RELT, PRDX5, WDR45, EVI5L, GRN, ADPRHL1, SHF, ARRDC1, GNG4, CD44,
SEC61A1, DOK4, YBX3, SYN1, ESRRA, ARC, CD40, KCNF1, EXOSC4, RAB5IF, SMTN, RABAC1, CSNK2B, ZMAT3, GLRX, TLCD1, GABRD, LAGE3, TIMP2, CCDC63, C19orf53, KCTD17, TMEM190, KLC3, AEN,
TSPYL2, ZYX, INPP1, RPS19, MDH2, CCL2, ATG16L2, NDUFC2, FUCA1, POLR2F, IGFBP6, MZT2A, F12, HLA-C, TNFRSF14, GRINA, RBCK1, MCL1, TMEM52, SLFN5, SPANXB1, SLC25A45, SLC35C1, S100A13, TCEA3,
CHPF, WBP2, MT1X, DHRS3, PLEKHM2, STARD3, MRPL55, RHBDF2, SCAMP2, TPRN, REEP2, CDC42EP1, TMC6, GPX3, TMEM54, SOWAHC, CTNNBIP1, MXD4, AKAP8L, ZNF358, ORAI1, DMBT1, ATOX1, TPBGL, AGO2,
CDC42EP2, DCAF7, COL17A1, SLC25A4, C1orf50, OST4, VAMP5, C8orf82, PHC2, VGLL3, MZT2B, IGF2BP1, SQSTM1, PEX39, SIRT2, MPG, UBE2QL1, SPANXA1, SLC39A3, AGBL5, MFGE8, ZER1, CD81, PIGQ, NME1,
TBC1D2, LAPTM5, DNLZ, CYB5R3, PPP1R16A, B3GALT6, NANS, CSF1, CLEC11A, PEA15, PLPPR5, DYNLRB1, BCL7C, CTU1, SLC35E4, HS1BP3, TNIP2, GUK1, PNPO, FBXL18, KRT33B, MDGA1, CLDN1, IL34, SERP1,
MADD, KIAA1755, PLPP5, ADAM15, NR4A3, TMBIM1, RPS15, TRIM8, DGKZ, SLC6A8, RUNDC3A, KLF16, GAA, SERPINB8, CREB3L4, MRPS2, SRMS, CDR2L, IER5, GSTO1, ELOB, RHEBL1, CSRNP2, BLCAP, USB1,
HDAC5, CORO7-PAM16, ERFE, DUSP3, CKB, RPL10L, MAP1S, RHOF, NPTXR, TRIB1, OTUB1, HYAL3, FAAP20, GOLT1A, SCN3B, TMEM150A, TPM2, MSRB2, MLEC, BLVRB, B4GALT2, SIKE1, CMBL, GMPPA, IPO13,
EGR4, EGFLAM, SELENON, BCL2A1, BCL10, MRPL36, CIAO2B, SLC29A4, CA8, GREB1, HBA1, VPS25, NFKBIE, DHRS4L2, DGAT2, ZNF579, LBX2, SOX17, KIFC3, STAT3, FKBP2, ANGPTL2, FURIN, KCNH8, UNCX,
CCDC74B, SCAMP3, RGS2, TPRG1L, CLTRN, EPAS1, MON1A, FXYD5, G0S2, SERPINA1, UNC119, LRWD1, RAB5C, NFKB2, ANKRD39, VSTM1, SLC10A3, LRFN4, IRF3, PLEKHO2, DCXR, THNSL2, PRR7, DNPEP, GNGT2,
FLYWCH2, FXR2, TOLLIP, XDH, HEBP2, LAMA4, ELOA, TNIP1, MIB2, DUSP12, PCDH7, FOXD1, IDH3G, N4BP3, APEH, EPHB3, MEPCE, ARRDC2, HAVCR2, ZDHHC12, NUDT22, PMVK, KRT17, WNT4, DPH2,
ELOF1, FAM120C, UROS, FOSB, CCDC184, RGS3, RAC2, TGFB1, FXYD2, RPL39L, DGAT1, RGS4, ENHO, LRP3, PIDD1, ACAP1, WIPF1, CES2, DSEL, SUPT4H1, HARBI1, RELL2, HINT2, CLPP, MRPS11,
LAMB3, TBX3, RFNG, ZP4, FLT3LG, BRMS1L, CYTH4, THSD4, SERPINB1, NIPAL1, FOS, IQGAP1, BCAN, ABHD14A, ARL8A, EMP3, ZDHHC24, NPDC1, LYPLA2, ALDH3A1, PTGS1, DVL3, COMMD5, EGFR, NGFR,
TNFAIP8L2-SCNM1, SACK1G, SLC16A3, SOD2, FAM185A, ZNRD2, PORCN, CRIP2, FST, MAFA, CBX4, EPHA2, ASPHD1, NADSYN1, PRICKLE1, NEFL, ALG3, VPS37B, REX1BD, HMOX1, ZNF319, CISH, FRAT2, CAMK2N1, TUBB2A,
CACNA2D4, LETM2, IFI27L2, EIF1AD, PLEK2, GPRIN1, GPR3, TSPAN17, IL11RA, GAMT, BTG2, TMEM120A, GRIN2C, SPOCD1, CD2BP2, DDA1, NACC2, PRKAB1, ATP13A2, NDUFB4, IRF8, MKNK2, CABLES2, SLC4A3, DEDD2,
NEK8, GDAP1L1, SLC66A1, FAM174C, ALKBH6, HOXC13, QSOX1, YRDC, RBM8A, NFATC4, CIB2, NPEPL1, RAB5B, ZNF672, GRIK5, EPHB6, CLCNKA, EMX1, FGF5, INO80B, UBE2Z, RAB4B, CYSRT1, NOSIP, PDCD1,
THEM6, RPL18A, PCBP4, RSPH3, OSER1, POLD4, TCEAL2, NDST2, SLC9A1, PIM3, EXOC7, HES6, ALOXE3, CDC42EP4, NDRG1, ACD, MRPS34, RGMA, BLOC1S1, CEBPA, PPP1R3F, DUSP18, TSC22D4, TNFSF9, HELZ2,
SLCO1B1, BATF, VPS18, GPSM1, PRADC1, OVCA2, ZBTB48, PPP1R3C, TSSC4, CDK2AP2, RPP25L, PHF1, SNF8, GHDC, UBALD1, RER1, JOSD2, HAPLN3, PSMC4, RPL36AL, PDE2A, IGSF8, NSUN5, PPIF, PWWP2B,
ZSWIM8, HRAS, POLR2C, NPM3, ZNF773, VPS51, DENND6B, RHOV, EBI3, SELENOW, ABHD14B, GPR137, MAGED2, TRIML2, MAD1L1, PDE6G, IRAK1, ALKBH5, INTS5, RPUSD3, VAMP8, UBXN1, TMA7, UQCR10, DPEP3,
C16orf95, DUSP5, RYR1, PI3, SNU13, IRF1, PREB, RCSD1, IL32, EIF3G, GNB2, FBXL6, C11orf68, DPP7, TRIM21, MAST3, PEX16, IL24, FAHD2B, PRR5, SLC43A2, TWNK, ZFAND2A, TSPAN33, RAD51C,
MAPKBP1, RPUSD1, WIPI2, WHRN, BET1L, ENDOG, SUPT5H, MARCO, TP53RK, MEAK7, TEP1, RUNX3, MYDGF, ATP5ME, SBNO2, IGFBP4, INPP5K, DNTTIP1, SULF2, BYSL, CATSPER1, AGPAT1, TSKU, PLCD1, TRIM35

Decreased expression (836):
DHRS2, TPM1, TUBB, PCLAF, RRM2, ANXA2, DTYMK, CLPTM1L, RBM3, BABAM2, PCBP2, HNRNPA2B1, TMSB4X, XRCC6, HNRNPD, GNB1, SRSF3, PCLO, FDFT1, CMSS1, NPM1, HDGF, NF2, DCBLD2, RPL5,
MAP1B, ANXA10, SFPQ, HSP90AB1, TOP2A, HDLBP, COTL1, KRT80, RPL6, HNRNPA1, TFDP1, HNRNPDL, EIF2S3, PGK1, CDKN3, RAN, YBX1, ST13, FAF1, PXMP2, MCM3, ID1, SLC25A6, CNN3, CSDE1,
SRSF2, FSTL1, ANP32B, PSRC1, ACTG1, NAP1L1, MELK, MRPL48, SDK1, RPS14, CALM2, PLCXD1, RPL13A, FRMD5, RPS7, CDK14, SCD, RPS3, KIF4A, RBM14-RBM4, CPA4, RPL34, KTN1, STMN1, FLOT1,
PRKDC, EDIL3, EIF3L, TGFB2, TRIM16, MYEOV, NFIB, RPL7, SERPINH1, AKT3, PARD3, TBC1D5, TSEN15, LDHB, CTNNA1, SLC7A11, CBX3, RHOBTB3, PKIG, PPP1CC, SKA2, TBCD, ATP5F1A, CDK4, MAGED1,
MYH9, CENPF, WASHC5, CAPN2, RPS23, LYRM4, CENPM, EIF3C, ITGAE, HNRNPH1, KIF20A, ENO1, MTHFD1L, RHOA, HAPLN1, MYL6, COG5, CD151, XRN2, ATP5MC2, KPNB1, HSPD1, FTO, MCM7, ZCRB1,
BIRC5, AP1M2, YWHAE, SNRPG, LIMS1, ENAH, TYMS, SF3B3, NSD2, PIF1, NCOR1, RPS12, MCM6, SND1, SNRPA, CALR, RPS27A, TRIO, PAICS, CDC20, RPL17-C18orf32, XPO1, EPB41L2, L1CAM, DNAJC8,
RPS16, CDK6, TAGLN, VIM, SMCHD1, PTPRM, RPL9, CAPZA1, EIF3H, ERH, CSE1L, ERO1A, RPL23, IMMT, UBE2E3, TCF12, ZNF404, NCAM1, GMDS, CDC42, HSPA5, MMS19, OSBPL10, RPL11, FANCD2,
MXRA8, PDIA6, CHCHD3, TPT1, DAZAP1, DAG1, PKP4, COMMD1, SRSF7, ACBD6, RBFOX2, RPS15A, VMP1, ARHGAP10, IPO11, MTHFD2, PFKP, LPIN1, ACO1, WNT5B, RPL4, CDH4, ECHS1, MAP4, GDI2,
KNSTRN, PHLDB2, ZFAND3, NDUFAF2, KRT75, DNAJC5, POTEF, CCT5, HSPE1, TPX2, STAU1, SNRNP200, RPL27A, SAMD11, DNAJC1, SMIM7, EDN2, CCT7, MRPL14, NUCKS1, TMED10, SNX5, XRCC5, PTCD3, ATF6,
AURKA, DYNLL1, TMPO, COL16A1, NEDD8, GPX8, TRRAP, PSMB7, SUN2, DYSF, ITGB3BP, COL4A2, NRDC, NREP, COA1, DSTN, ANP32A, GINS2, SMC4, TCF25, ERLIN1, LRRC20, PTMA, CXCL14, WDR76,
MBOAT2, LOXL4, ABLIM1, ASXL1, APEX1, JTB, NDUFB10, GXYLT2, ATP5PB, OLA1, UBE2L3, CLCN3, LONP1, RPL7A, NBDY, LSM5, CCT6A, ADAM9, SRP72, ATRX, IDH1, ZMIZ1, SMAD6, SH3RF3, CAP1,
LMCD1, CAMTA1, TXNRD1, NME7, TRIM44, RPLP0, TIMM23, UMAD1, IARS2, PMEPA1, MTOR, PBRM1, PER3, WWC2, LMBR1, OXCT1, KIAA0319L, TNNI3, CCBE1, TANC2, DDX42, RPL27, EME1, HNRNPU, ERG28,
SF3B6, ANAPC11, CCT4, SH3KBP1, SPIDR, USP13, STAU2, PTPRG, ILF3, DDX1, SSBP2, ERBIN, RPL22L1, KIF18B, EXT1, MICU1, USP22, CPSF2, TACC3, HSPB1, AHNAK, SRFBP1, APBB2, WNT6, MTMR10,
PRR11, MGAT5, HNRNPA3, DCBLD1, ZNF90, ANAPC15, PHF19, SMG9, RUVBL1, GLI2, KRT10, CDC25C, DRC11, RPL10A, EDARADD, EIF2S2, PRC1, EEF1A2, EXOC4, CKAP5, MN1, DCTN2, MYO18B, MCU, CYFIP1,
ANKRD11, TMEM45A, PFDN1, ATP1B1, NONO, CCT3, EEF1A1, POLE, MRPL20, TIAM2, FZD2, VPS72, LSM6, INTS9, TEF, ZDHHC2, LRRN1, HNRNPC, SEM1, DOCK1, RPS28, DNMT1, TMEM123, KCNN4, CCDC9B,
NEK6, ATP9B, MICAL2, SLTM, GSTM4, TMEM256, CNOT1, PSMB1, EIF4EBP1, WNT11, HNRNPR, LAMA5, ERC1, CNPY4, NSA2, MTHFD1, PPP6R3, PSD3, TBC1D22A, NACA, DTNBP1, SLC39A11, RDX, TMEM14B, NCAPD2,
CLTC, BUB1B, SERBP1, ASTN2, LCTL, CAMSAP2, NXPE3, SPG7, RPN1, CCT8, MIMS1, AXL, FXR1, USP39, MTUS1, NDC1, ALCAM, CENPN, RCOR3, SLC25A26, DTD1, NCAPH, HMGN3, JARID2, RNASE3,
NCK2, WDR7, NPHP4, PTPN14, SRSF9, SCMH1, HMMR, GFM2, MGMT, FOXN3, MRPS18B, SNRNP40, HMGCR, CLSTN1, DHX9, MMP24, USP34, RPS10, RANBP17, NUDT9, ACACA, SREBF1, DDX5, PPP3CA, STRBP,
GALNT10, ERI3, RARRES2, SPARC, YWHAZ, AK1, MAB21L4, PSMA7, HNRNPK, PSMG2, EIF4G2, SLC9D1, GNAS, GTPBP4, PRKCSH, PPM1G, ARID1B, MORF4L1, TMPRSS4, DOCK7, ALDH7A1, RPS29, TCF7L2, FKBP9, RTN4,
SEC11A, PTOV1, FANCC, COMMD7, CCNL2, VOPP1, SRGAP2, HNRNPM, HACD3, ADNP, MAP3K20, SNRPC, GTF2IRD1, HADHA, DHCR7, TAOK1, DIAPH3, TXN2, RAP1GDS1, PDS5A, CDCA3, CNKSR3, SET, ZNF83, INTS2,
LUC7L3, RPS8, OIP5, PLOD1, NME4, HAUS4, PSAT1, CCT2, HSD17B4, LNP1, RHOQ, CCDC6, ZNF33B, INPP4B, RTCA, HSP90B1, SAFB, RSU1, ANAPC16, CEP55, LPP, FUT8, RBM28, LACTB, TENM3,
RPL23A, MCMBP, SPTAN1, PAPSS1, MTG1, HEATR1, SMARCAD1, USP21, FIGN, PDE10A, STX10, POLR1A, NCAPD3, REPIN1, SUMO2, RBBP9, EXOC5, UTRN, DLGAP5, ADSL, UBE2E2, EIF5B, RPL22, NME3, GABPB1,
CDCA7L, TRA2B, FRMD6, TKFC, RPS3A, CLIP4, POC1A, BAZ2B, EXOSC8, RPL8, ANXA5, SCFD2, RACK1, RPS4X, DTL, TUBA1B, LARP6, BBX, HPS4, CCNA2, CCNY, RAD21, YWHAQ, GSK3B, POMT1,
RTCB, SCHIP1, ANO10, WDFY3, DBN1, SEPTIN9, FN1, ANXA3, CTSC, SCPEP1, DPH5, SHOC1, POU2F1, TUSC3, ITGBL1, KANSL1, KHDRBS1, CD99L2, GALNT15, THOC7, MSH2, ASPH, ALPK2, BMS1, ZNF283,
FBL, KRIT1, LRP12, KIF2C, SIK3, MEMO1, UBE2D3, GABRB3, COL8A1, CYB5A, MPP7, GBE1, RAD50, SLC12A7, TRIP13, MAPKAP1, PLAC8, CDCA8, EFHC1, NCKAP1, RSRC2, MPZL1, SMAD2, NAT10, WAC,
KLHL4, PTRHD1, RBP1, RAB2A, RPS6, PSMA1, ANO2, CENPP, RBBP4, GPC6, COMMD10, CRIM1, RPL12, BAZ1B, RAB7A, C1orf198, PDIA4, OGT, HSPBP1, BCCIP, MICOS10, MTREX, ZWILCH, EPHB2, ARHGEF28,
PLS3, NAPRT, TRAP1, RPS18, PBX3, MCM5, NUDT13, CDC123, TMEM80, ACKR3, ADD1, SPATS2L, ATP5PF, TCF7L1, NXN, APMAP, LGALS1, SRPX, MYH10, PFKM, CCDC85C, JPT1, SPECC1L, CDKAL1, ZNF608,
RASAL2, ACO2, SRSF1, FOXS1, WLS, KPNA1, SNRPB, NSMCE2, COPS4, CARD16, PPIA, PCDH17, INTS11, PRDX3, TNNT2, ELAVL1, GUF1, HMGB2, TARDBP, NLRP4, NDUFA10, LMAN2, DKC1, TBC1D1, NUP160,
C20orf96, CIRBP, BMP4, RCN1, SP3, DYM, CINP, ALDH18A1, ORC5, ARL6IP5, FKBP3, SH3BP4, FANCA, ZMYM3, CEP95, MGST3, SMURF2, RSRC1, PNISR, MTFR2, TAFA5, SLC6A16, ITSN1, CDH13, DNASE1,
LAS1L, AMPH, S100PBP, TRA2A, EHBP1, CFH, TRAPPC9, CCDC167, MAP3K4, HSD17B8, PDLIM1, PYCR1, SEL1L3, DIPK1A, RFC4, FADS2, LARP1, RBL1, RPL3, ATXN2, SH3BGRL, PTPRF, ARL6IP1, TOMM7, GOPC,
TCP1, SS18, SNX17, IFT38, ARL3, PPHLN1, PKIB, ACSL3, SAE1, CKAP4, CD46, PARN, ADAMTS12, ABHD12, AP2A2, ILF2, G3BP1, TPD52, TRIM58, SF3A3, HERC2, MED12, SLC25A13, CALB2, TRAPPC11,
PSMD2, PPP2R1A, POFUT1, MRPL33, GPBP1, KREMEN2, MRTFB, BCAT1, SELENOH, VCP, KLHDC4, RBBP7, TRIM6-TRIM34, PIEZO1, CLNS1A, GADD45B, ITGB5, VRK2, TELO2, MAPK14, UXT, CLOCK, TNNC1, ANO6, CCDC77,
SEC22C, IDE, MATR3, INHBE, GUCY1A2, CALN1, JADE1, TALDO1, TUBGCP3, SLC25A3, GALNT2, SP8, CCDC106, KLHL29, TLN1, TULP4, MKI67, GIGYF2, LRTOMT, CCNB2, BORA, RBM10, USP5, CBX1, SHISA9,
OSBPL8, HNRNPUL1, SDC2, LDHD, SRSF5, ZBED4, SMYD2, ATP11B, PHLPP1, RAI1, GLS2
